BRD-K99803997
Homo sapiens, Harmonizome dataset LINCS L1000 CMAP Chemical Perturbation Consensus Signatures

Set type: small molecule perturbation
Association: gene-small molecule associations by differential expression of gene following small molecule perturbation
Measurement: gene expression by L1000 assay

Increased expression (48):
HS2ST1 SCN1A ICAM3 NRCAM NDST3 ACVR2B-AS1 ANGPT2 RARRES1 CTSB ZNF528 PLPPR4 EZR DIRAS2 CHN1 GSDME DKK1 SLC10A2 OSBPL3 CIB2 ELP4 SLC1A3 ACSF2 SYT11 LHFPL2 ACOX1
NOTCH4 MSR1 TFRC VSIG4 PAMR1 OMG B3GALNT1 GBP2 HNF4G EIF3H PAM AXIN1 SLC14A2 SKP1 CCDC68 PCDH12 ST20 ASCC1 ZNF711 MOCS1 ELAVL2 CD44 PLEKHA8P1

Decreased expression (69):
PAICS, HPN, TXNDC9, ESRP2, ZBTB16, CLOCK, ZBTB3, COPS7A, BTBD7, EIF5B, TNNC2, RASAL1, CTAG2, PDPK1, GALR3, SGCA, CYP2A6, THBS4, ZNF587, EI24, ZNF500, ACTA1, SERPINA7, SVIL, IFFO1,
DPP8, QTRT1, KRI1, NOTCH2NLA, COL16A1, STUB1, PRRG4, NFATC3, ATP2A1, ART3, KCNK7, LILRB2, IGSF9B, ZNF263, CD101, AOC3, NAT1, INTS11, GNMT, AASS, ZW10, MYBPC2, CLSTN2, ERBB3, CEP135,
NPAP1, GCDH, TELO2, ZNF324, PCSK7, IKZF1, ZCCHC24, ZNF85, SGSH, ACSL1, ECHDC2, ACACB, ADAMTSL2, UBE2G2, IL3, TARBP1, NR5A1, SMIM14, FUBP3
